Gene set: CPC006 HT29 6H-BRD-K41859756-10.0
Species: Homo sapiens
Database: Enrichr library LINCS L1000 Chem Pert
Set type: genes differentially expressed after treatment with a drug or compound
Resource: https://clue.io/

Up-regulated or higher (93):
CHST5, C5, NREP, CNTN1, ACTN2, ELF5, ATP11B, EPAS1, CENPC, RFX1, ACLY, ANKRD12, ZNF586, BSPRY, CCL25, CDV3, PODXL, DECR2, EDA, IARS1, POLD4, JUN, TMEM39B, IAPP, PRKAG2,
CDHR1, POLG2, SRPK3, FRS3, CASQ2, BBLN, DENR, GID8, CD81, GDI2, ACP1, ENSA, FGA, B3GALT1, MPC2, CGREF1, PLS1, CEBPB, EML3, RITA1, MCOLN1, RFPL2, MOG, TG, AKAP8L,
HSP90B1, CRTAP, AGPAT5, CEP68, CCDC144A, ADH5, SNCA, CEP104, MIA2, ACO2, CFAP410, P2RY13, GPRASP1, CACNG4, STIMATE, ADAM10, GADD45A, IGHM, DICER1, DIAPH1, GPATCH4, CASP10, MELK, C1orf56, TPM1,
RIMS2, COQ8A, SLC30A10, ABCC2, CD40, PHGDH, HSPH1, ZNF175, ACP2, EPN2, ITGA2, ERLIN1, PLXNB1, OSER1, MAPKAPK5-AS1, CLU, C2CD5, DMAC2

Down-regulated or lower (36):
- ATP2B1 (ATPase plasma membrane Ca2+ transporting 1)
- CARMIL1 (capping protein regulator and myosin 1 linker 1)
- LHFPL6 (LHFPL tetraspan subfamily member 6)
- HS6ST1 (heparan sulfate 6-O-sulfotransferase 1)
- NOS3 (nitric oxide synthase 3)
- UTP25 (UTP25 small subunit processome component)
- LINC01565 (long independently transcribed non-coding RNA 1565)
- NPR2 (natriuretic peptide receptor 2)
- HTR5A (5-hydroxytryptamine receptor 5A)
- CARS2 (cysteinyl-tRNA synthetase 2, mitochondrial)
- BCLAF1 (BCL2 associated transcription factor 1)
- AMDHD2 (amidohydrolase domain containing 2)
- BHLHE40 (basic helix-loop-helix family member e40)
- GPR22 (G protein-coupled receptor 22)
- NPRL2 (NPR2 like, GATOR1 complex subunit)
- FXYD7 (FXYD domain containing ion transport regulator 7)
- DICER1 (dicer 1, ribonuclease III)
- DYRK1B (dual specificity tyrosine phosphorylation regulated kinase 1B)
- ITCH (itchy E3 ubiquitin protein ligase)
- NR3C2 (nuclear receptor subfamily 3 group C member 2)
- ARHGAP26 (Rho GTPase activating protein 26)
- COPS3 (COP9 signalosome subunit 3)
- NTRK2 (neurotrophic receptor tyrosine kinase 2)
- HEMK1 (HemK methyltransferase 1, mitochondrial release factors N(5)-glutamine)
- BAHCC1 (BAH domain and coiled-coil containing 1)
- ZNF148 (zinc finger protein 148)
- ALX3 (ALX homeobox 3)
- ACAD8 (acyl-CoA dehydrogenase family member 8)
- AP3S2 (adaptor related protein complex 3 subunit sigma 2)
- ARHGAP33 (Rho GTPase activating protein 33)
- ATP5F1D (ATP synthase F1 subunit delta)
- PTPRO (protein tyrosine phosphatase receptor type O)
- GPR65 (G protein-coupled receptor 65)
- DYRK1A (dual specificity tyrosine phosphorylation regulated kinase 1A)
- SMNDC1 (survival motor neuron domain containing 1)
- CACNA1I (calcium voltage-gated channel subunit alpha1 I)
